BRD-K66296774_-666_NPC_24.0_h_10.0_um
Homo sapiens, Harmonizome dataset LINCS L1000 CMAP Signatures of Differentially Expressed Genes for Small Molecules

Set type: small molecule perturbation
Association: gene-small molecule associations by differential expression of gene following small molecule perturbation
Measurement: gene expression by L1000 assay

Increased expression (39):
- 1060P11.3
- ACLY (ATP citrate lyase)
- AKR1C1 (aldo-keto reductase family 1 member C1)
- AKR1C2 (aldo-keto reductase family 1 member C2)
- AQP3 (aquaporin 3 (Gill blood group))
- BTG1 (BTG anti-proliferation factor 1)
- CD24 (CD24 molecule)
- CFB (complement factor B)
- CITED2 (Cbp/p300 interacting transactivator with ED-rich tail 2)
- EBP (EBP cholestenol delta-isomerase)
- ELOVL6 (ELOVL fatty acid elongase 6)
- EPHA3 (EPH receptor A3)
- FADS1 (fatty acid desaturase 1)
- FADS2 (fatty acid desaturase 2)
- FASN (fatty acid synthase)
- FDPS (farnesyl diphosphate synthase)
- FGA (fibrinogen alpha chain)
- FGG (fibrinogen gamma chain)
- FXYD2 (FXYD domain containing ion transport regulator 2)
- GLA (galactosidase alpha)
- HMGCR (3-hydroxy-3-methylglutaryl-CoA reductase)
- ICAM1 (intercellular adhesion molecule 1)
- INSIG1 (insulin induced gene 1)
- LYST (lysosomal trafficking regulator)
- NSDHL (NAD(P) dependent 3-beta-hydroxysteroid dehydrogenase NSDHL)
- NTS (neurotensin)
- PIK3R3 (phosphoinositide-3-kinase regulatory subunit 3)
- S100P (S100 calcium binding protein P)
- SAT1 (spermidine/spermine N1-acetyltransferase 1)
- SCD (stearoyl-CoA desaturase)
- SLC2A6 (solute carrier family 2 member 6)
- SPRR1B (small proline rich protein 1B)
- SSR4 (signal sequence receptor subunit 4)
- TM4SF4 (transmembrane 4 L six family member 4)
- TM7SF2 (transmembrane 7 superfamily member 2)
- TMEM97 (transmembrane protein 97)
- TOX3 (TOX high mobility group box family member 3)
- TUBB2A (tubulin beta 2A class IIa)
- ZBTB18 (zinc finger and BTB domain containing 18)

Decreased expression (28):
ALDH5A1, ANXA3, ANXA6, CADM1, CAP2, CCN1, CHI3L1, CLIC5, COL3A1, CSRP1, DLC1, FCGBP, GATA6, GBP1, GSTM3, HBB, IFI27, IGFBP4, KRT19, MYC, MYL9, PALLD, PLOD2, RND3, SELENBP1,
TAGLN, TOP2A, TTC39A
